Genes Changed In The Heart Of Dox Treated FRDAkd Mice At 12 Wk GSE98790
Homo sapiens, Enrichr library HDSigDB Human 2021

Study: GSE98790
Set type: gene signatures collected for Huntington's disease research
Resource: https://www.hdinhd.org/

Genes (676):
ABCA7, ABCB8, ABCC9, ABCF2, ABCF2-H2BK1, ABHD5, ACADS, ACER3, ACSL5, ACSS1, ACSS2, ACTN1, ACY1, ACY3, ADAM15, ADAMTS2, ADGRE1, ADPRHL1, ADSS1, AHNAK2, AHSP, AIF1, AKAP1, AKAP7, AKR1B10,
AKR1B15, AKR7A2, AKR7A3, AKR7L, ALDH3B1, ALDH3B2, ALDH4A1, ALOX5AP, AMZ2, ANAPC16, ANK1, ANKRD13A, ANO10, ANXA1, ANXA2, ANXA2P2, ANXA3, ANXA5, AP2B1, APIP, APOD, APOE, AQP1, AQP7, AQP7B,
AQP7P3, ARHGAP23, ARHGAP30, ARHGAP45, ARHGDIB, ARHGEF19, ARL11, ARPC1B, ARPC5, ARRDC4, ART5, ASNS, ASPDH, ATE1, ATP6AP2, ATP6V1H, ATP8B1, ATPAF2, AUP1, AXL, AZGP1, BBLN, BCKDHA, BGN, BIN1,
BIRC5, BLVRB, BMP1, BOLA2, BOLA2B, BTK, C1QA, C1QB, C1QC, C1QTNF4, C4A, C4B, C4B_2, C8G, CA2, CACNA2D1, CAMK2B, CAMTA2, CAPG, CARHSP1, CASP1, CASP4, CASP5, CAVIN3, CAVIN4,
CBR3, CCDC117, CCL15, CCL18, CCL2, CCL21, CCL23, CCL3, CCL3L1, CCL3L3, CCL4, CCL4L1, CCL4L2, CCL7, CCL8, CCN4, CCNB1, CD14, CD274, CD300LD, CD300LF, CD300LG, CD44, CD52, CD55,
CD68, CD84, CDCA3, CDCA7, CDR2, CEP112, CERCAM, CES1, CES1P1, CES2, CFP, CH25H, CHAF1B, CHPT1, CIDEB, CISD1, CKM, CLEC4D, CLEC6A, CLPX, CLU, CMTM3, CMTM7, CMTM8, COA5,
COG6, COL16A1, COL4A2, COL5A1, COL6A1, COPZ1, CORO1A, CORO6, COTL1, COX6A1, COX8A, CPS1, CPT1B, CPXM1, CRCT1, CRYBA4, CSDE1, CSTB, CTF1, CTNNAL1, CTSB, CTSE, CTSH, CTSK, CTSZ,
CXCL1, CXCL16, CXCL2, CXCL3, CYBA, CYBC1, CYCS, CYGB, CYP2C18, CYP2C19, CYP2C9, DAB2, DAG1, DAP3, DBT, DCAKD, DCT, DCUN1D2, DELE1, DGAT2, DHDH, DMAC2L, DPP8, DPY30, DPYSL4,
DRC8, DTYMK, DUSP28, DYNLL1, DYNLL2, DYNLRB2, E2F2, ECHDC2, ECM1, EDNRB, EEF1A2, EFEMP2, EGR1, EIF1AX, EIF1AY, EIF4A1, EIF4A2, ELOVL1, EMP1, EMP3, ENTPD4, ENTPD5, ETFDH, EVI2A, FAHD2A,
FAHD2B, FAM111A, FAM234A, FAM76A, FBLN2, FBXL22, FCGR2A, FCGR2B, FCGR2C, FCGR3A, FCGR3B, FCN1, FCN2, FEN1, FGA, FGF13, FGFBP3, FGG, FKBP4, FLNA, FLT1, FLVCR2, FMC1, FMC1-LUC7L2, FNDC5,
FOLR2, FOLR3, FOS, FOXRED1, FPGT-TNNI3K, FSTL1, FTCD, FXN, FXYD5, GADD45G, GALNT1, GATB, GCHFR, GCLM, GCOM1, GDF15, GHR, GMFG, GMPR, GNB1, GNB3, GNMT, GNPTG, GPNMB, GPT,
GPX1, GPX7, GRHPR, GRN, GRSF1, GSTK1, GUCA2B, GUCD1, GUK1, GYPA, GYPB, GYPE, GZMM, H2AC12, H2AC4, H2AC7, H2AC8, H2AZ1, HCN2, HEXB, HFE, HJURP, HJV, HK3, HMGCS2,
HMOX1, HNRNPL, HRC, HSPD1, HTRA1, HVCN1, ICAM1, IDH3A, IER3, IFI30, IFIT3, IFITM1, IFITM2, IFITM3, IFT81, IGF1, IGFBP7, IGSF1, INPP5A, INPP5E, IPO13, IQCJ-SCHIP1, IRX4, ITGB6, IVD,
JUNB, KANK3, KCNAB2, KCNIP2, KCNV2, KEL, KLF1, KLF9, KLHDC1, KLHL21, KLHL24, KMT5A, KYAT3, L2HGDH, LAT2, LCN2, LDHD, LGALS3, LGALS3BP, LGMN, LHFPL2, LIG1, LIMS2, LITAF, LMNA,
LOX, LOXL1, LPAR1, LPXN, LRP12, LRRC10, LRRC14B, LRRK1, LRTM1, LSMEM1, LTO1, LXN, LY86, LYNX1, LYNX1-SLURP2, LYZ, MACROD1, MAD2L1, MAN2B1, MCF2L, MEDAG, MEOX1, MFAP2, MFAP4, MFAP5,
MIF4GD, MKKS, MLLT11, MLXIPL, MMP12, MMP14, MMP2, MMP23B, MNS1, MOB3A, MOSPD1, MOV10L1, MPP1, MRC1, MREG, MRPL4, MRPS25, MS4A6A, MS4A6E, MS4A7, MSN, MSRB2, MTFP1, MVP, MXRA8,
MYBPC3, MYL6, MYO1F, MYZAP, NAA35, NACC2, NAPRT, NCF4, NCKAP1L, NDUFA8, NDUFS2, NECAP2, NEDD1, NFE2, NFKBIZ, NHLRC1, NHP2, NME1, NME5, NMRAL1, NOP58, NRROS, NUDT6, NUDT8, NUPR1,
NUSAP1, NUTF2, OGDH, OGDHL, OLFML1, OPLAH, OPTN, OSGEPL1, OSMR, OXLD1, P2RY13, P2RY6, PABPC4, PACRG, PACSIN3, PAIP2B, PAMR1, PANK1, PANX1, PBLD, PCCA, PCOLCE, PDLIM2, PDP2, PEBP1,
PEX6, PF4, PF4V1, PFKL, PFKM, PFKP, PGAP2, PGM5, PHLDA3, PIK3IP1, PINK1, PITPNC1, PLD4, PLEK, PLEKHO2, PLIN3, PLIN5, PML, PMM1, PMP22, POLR2J, POLR2J2, POLR2J3, POLR2M, POLRMT,
PON3, PPIF, PPM1K, PPP2R5C, PPP3CC, PRC1, PRELID1, PRODH, PROS1, PRPF19, PSMA3, PSME1, PTBP1, PTGES3L, PTGIS, PTPN6, PTS, PXMP2, RAB11FIP3, RAB32, RAB3A, RAB5A, RAB7B, RAB8B, RAN,
RAP1B, RAP1BL, RAPGEF4, RARB, RCAN2, RCSD1, RDM1, RELN, REPS1, RETSAT, REXO2, RGS10, RHOBTB2, RHOC, RHOG, RHOT2, RIC8B, RMND1, RNF114, ROM1, RPS26, RPS26P11, RPS6KA1, RPS6KA4, RRAS,
RRM1, RRM2, RSAD2, RSL24D1, RSPH1, RTN2, S100A11, S100A13, SAMD14, SASH3, SAT1, SCARA3, SCHIP1, SCN4B, SCUBE2, SEC61B, SELENOF, SELPLG, SEMA3F, SERP1, SERPINA3, SERPINB6, SERPINF2, SFRP2, SH3BGRL,
SH3BGRL3, SH3BP2, SH3RF2, SHISA5, SIRPA, SIRPB1, SIRPG, SKAP2, SKIL, SLC11A1, SLC22A1, SLC22A5, SLC25A11, SLC25A26, SLC25A37, SLC25A42, SLC25A47, SLC40A1, SLC41A3, SLC47A1, SLC47A2, SLC48A1, SLC4A1, SLC66A3, SLC6A9,
SLC7A5, SMIM29, SNAI3, SNCA, SNRPD1, SNX10, SNX4, SOCS2, SOCS3, SPACDR, SPAG5, SPARC, SPHK1, SPIC, SPRR1A, SPRR1B, SPRYD4, SPRYD7, SPTB, SPTBN1, SRD5A3, SRI, SRL, SRM, SRPK3,
SRPX2, SRXN1, SSPN, SSR4, STAB1, STAT3, SVEP1, TANGO2, TARS3, TBC1D10C, TBXAS1, TCEA3, TCF21, TEF, TGFBR1, TGFBR2, THA1P, TIMP1, TIMP4, TIPIN, TLR2, TMC7, TMEM100, TMEM141, TMEM143,
TMEM43, TMEM70, TMOD4, TMSB10, TMSB4X, TMT1B, TNNI2, TNNI3K, TNNT1, TNXA, TNXB, TREM2, TRIM10, TRIM47, TSNAX, TSPAN33, TSPO, TTC19, TTLL1, TUBA1A, TUBA1B, TUBB, TUBB2A, TUBB2B, TUBB6,
TUFM, TWF2, TXNDC5, TYMS, TYROBP, UAP1L1, UBAP2L, UBE2B, UBE3B, ULK2, UNC93B1, URAHP, VASN, VAT1, VCAM1, VEGFD, VIM, VKORC1, VLDLR, VSIG4, WDR1, WHRN, WIPI1, ZDHHC7, ZNF428,
ZYX
